Set: AB-67-SF89_0.01uM
Species: Homo sapiens
Database: Harmonizome dataset NIBR DRUG-seq U2OS MoA Box Gene Expression Profiles
Description: Dose=0.01uM (Novartis)
Set type: drug perturbation
Association: gene-drug perturbation associations by differential expression of gene following drug perturbation
Measurement: gene expression by RNA-seq

Increased expression (5):
APRT PPDPF MORF4L2 YBX1 NT5C

Decreased expression (2):
- JPT1 (Jupiter microtubule associated homolog 1)
- RPL11 (ribosomal protein L11)
